Brca1 (DataSet_11_204)
Mus musculus, KnockTF

Method: differential expression after knockdown or knockout of a transcription factor or cofactor; direction is not given

Most changed genes, in the source's order (200):
Gdpd3, Dhtkd1, Xylb, Dmbt1, Calca, Ptn, Igf2, Fdps, Serpina3h, Csrp1, Eno1, Cops8, Ephx1, Mmp2, Plac8, Rnase4, Igfbp2, Or5m9, Dock11, Rpl29, Rnu6, Spata31e5, Spon2, H2-T23, S100a8,
Col9a2, Xdh, Zfp458, Baat, C2, Manbal, Sec14l3, Apod, Fmo1, Rusc2, Pde1a, 2510009E07Rik, Cldn11, Wfdc12, Or12j4, H19, Krt15, Fn3k, Dmkn, Pdlim3, Maml3, Psmb9, Reln, Kif5c, Dbp,
Oas2, Or5p5, Apoe, Slc25a34, Ypel2, Sval3, Phactr4, Serpina3n, Rbp1, Itgb6, Folr2, Agtr1a, Serping1, Dhrs4, Wfdc6b, Or5w19, Cap1, Vwf, Dld, Or7g19, Pdk4, Syp, Hmgcs1, Scn4b, Erdr1x,
Slc4a3, H2-T10, Igtp, Tgfbi, Dcun1d2, Glycam1, Eef2, F2r, Or2d3, Rnase1, Trp63, Fgg, Gpaa1, Hmga1, Hspa8, Mapk1ip1, Btg2, Cd69, Defb29, Mapt, Cx3cl1, Cdsn, Dlx4, Agxt2, Ccne1,
Cs, Ecm1, Naaladl1, Mttp, Agxt, Mc1r, Dpep2, Abcd3, Or13g1, Col4a2, Cenpa, Or4p21, Dpagt1, Grm4, Kifc3, Or4f14, Or4q3, Rps25, Slc1a6, Emb, Enpp7, Ceacam1, Hspg2, Slc39a12, Kbtbd8,
Manba, Rbpms, Tln2, Ckb, Oxgr1, Plekhb1, Kdelr3, Krt83, Rasl12, Ehf, Slc13a2, Acot1, Ehd4, Aqp1, Bglap2, Zfp568, Baiap2, H2-Q7, Cpxcr1, Prdx2, Cldn6, Col4a1, Prelp, Xlr4a, Gjb6,
Usp7, Trpc5, Ghrhr, Galr1, Hmgn2, Emcn, Txnip, Rpl5, Herpud1, Cdkn1a, Gabrr1, Aebp1, Hoxc9, Dkkl1, Or4c11, Vcam1, Cd3e, BC048562, Or11g2, Scara3, Zfp560, Hba-a1, Maf, Arrdc4, St6gal1,
Ifit3, Ltb4r1, Slc7a6os, Dnmt3b, Taar9, Slc2a1, Rnf41, Pdlim4, Masp2, Csn3, BC051142, Sspn, Bacc1, Brsk2, Coxfa4, Igfl3, P2rx1, Hsd17b7, Megf10, Gp1bb, a, Zmynd12, Lcn2, Ppic, Cav1
